Hgf Met Msp Ron GSE129075 1
Homo sapiens, Enrichr library RNAseq Automatic GEO Signatures Human

Study: GSE129075
Set type: genes differentially expressed between conditions of a GEO RNA-seq study

Up-regulated or higher (250):
ADRB2, AKAP12, AKAP17A, AKIRIN1, ALAS1, ANKLE2, AQP6, AREG, ARHGAP27, ARHGEF34P, ARHGEF5, ARID3B, ASB1, ATG101, ATN1, ATOSB, AZIN1, BCAR1, BCL10, BCL2L1, BCL7B, BCL9L, BIK, BRPF1, C11orf91,
C1orf52, C6orf141, C8orf58, CAMSAP2, CAPRIN2, CAVIN1, CCDC71L, CCDC85B, CCNK, CD274, CD55, CD83, CDC42EP2, CDKN1A, CDR2, CDR2L, CGAS, CGB5, CITED4, CLCF1, CSRNP2, CXCL8, DAPK3, DCP1A, DDA1,
DDX5, DLC1, DNAJB6, DUSP4, DUSP6, DUSP7, DYRK3, EAF1, EIF1, EIF1AD, ELL, ELL2, ENC1, EREG, ERRFI1, ETF1, EZR, F3, FAM43A, FASTKD5, FBXL18, FERMT2, FGF19, FGFRL1, FHL2,
FLNC, FOSL1, FOXC2, FRMD8, FUT1, FUT4, GBP1, GJB3, GJB4, GMEB2, GPAT4, GPATCH2L, GPR132, GPR157, GRK6, HES4, HIC1, IER5, IFFO1, IFFO2, IL11, IL1A, IL1B, INPP1, INSIG1,
IVL, JMJD6, JOSD1, KCTD11, KCTD15, KDM6B, KIAA0040, KLF16, KLF2, KLF4, KLF6, KLHL21, KRT16P2, KRT16P3, KRT16P6, KRT87P, LDLR, LINC00431, LONRF1, LRRC8A, LUZP1, MAFG, MAFK, MAP1LC3B, MAP2K3,
MAP3K11, MAPKAPK2, MAT2A, MED17, METRNL, MFSD2A, MIDEAS, MNT, MSL1, MTF1, MYADM, MYC, NABP1, NDEL1, NECTIN2, NGFR, NIPAL1, NOCT, NR1D1, NUFIP2, ODC1, OPA3, PCDH1, PDGFB, PDLIM2,
PHC2, PHLDA1, PHLDA2, PIM1, PIP5K1A, PITPNM1, PLAU, PLAUR, PLEKHG2, PLEKHG3, PLEKHO1, PNN, PPP1R15B, PPP1R18, PPP3CC, PTPRE, PTPRH, RABGEF1, RARA, RASA2, RASD1, RELA, REXO1, RHOB, RMC1,
RNF24, SACK1G, SAP30BP, SCAF4, SDC4, SDE2, SEMA7A, SENP5, SERPINB8, SERPINE1, SERTAD2, SETX, SH3RF1, SIAH2, SLC10A3, SLC20A1, SLC25A32, SLC25A33, SLC25A44, SLC2A1, SLC35C1, SMOX, SNAI2, SOX15, SOX7,
SOX9, SP6, SPATA2L, SPOCD1, SPRED3, SPRR2F, SPRY4, SPTY2D1, SRF, SS18L1, STX12, TAGLN, TET3, TGIF2, THBD, THBS1, TICAM1, TIPARP, TLNRD1, TNFAIP3, TNFRSF10A, TNFRSF10B, TNK2, TNS4, TOR4A,
TP53BP2, TPBG, TRAF1, TRIB1, TRIM11, TRIM15, TRIM8, TRIP10, TSC22D2, TTPAL, TUBB2A, TUBB4B, TXNRD1, UBE2S, VEGFA, WNT7B, YRDC, ZFP36L1, ZFP36L2, ZNF274, ZNF275, ZNF296, ZNF800, ZUP1, ZYX

Down-regulated or lower (250):
ZNF564, ZNF197, ZNF687, ZNF703, TMEM42, ZSCAN12, RIMBP3, SOCS6, TENT5C, RP11-111M22.2, SOWAHB, ZKSCAN3, HOXA2, PNRC1, ACVR2B, PDE4DIP, ZNF530, PCDH20, UBB, TRIM56, H4C15, EIF4B, ZNF112, CDKN1B, HCAR3,
ZNF397, BBS12, ELF2, ZNF226, ZBTB43, ZBTB14, AXIN2, CROCCP2, GIMAP2, ZNF551, OXLD1, ARL14EP, ZNF114, PATZ1, ZNF596, HCAR2, ZNF155, CITED2, ZNF230, SESN2, HINFP, ASB8, FOXA1, OGFOD2, ZNF816,
ZNF189, RASGEF1B, MRTFB, RFX1, ZNF510, OSR2, ZNF701, NR2F1, OTX1, HNRNPA1L2, FRAT1, TIGD6, S1PR5, TMEM101, USP21, MTATP6P1, ASB7, ZNF227, ZNF780A, ZNF319, CD19, ZNF727, OTUD7B, PRODH, NRDE2,
KCNJ2, HOXA10, ZNF304, POLR2M, NR2F2, ZNF772, CCT6A3P, KANSL1, TRIM45, ZBED8L, ZSWIM3, PDPR, NBAS, ZNF417, MYLIP, ZKSCAN8, RNF144B, ZNF184, VN1R1, SIX4, TCEANC, SAV1, ZNF675, FLG, ZNF224,
EFNA1, FAM50B, ZNF613, CTHRC1, FRAT2, ZNF776, NUDT18, ZNF775, ZNF322, BTBD3, PABPC1, ZBTB3, ISCA2, CBX8, SOX21, ACVR1B, ZNF175, TIFA, ZKSCAN1, MN1, MARCKS, ZNF350, KBTBD7, CAMLG, RP11-345P4.6,
ZNF837, ZNF273, ZNF425, ZNF737, ZNF615, IFT70B, ADRB1, NFKBIZ, ZNF493, ZNF572, MT-CO2, MT-CYB, ZNF431, MUC1, SOX4, RNF146, ZNF181, PANK1, SLC38A2, CEBPA, TCHH, ZNF440, ZNF646, EVPL, ZNF391,
HYLS1, ARL4A, ZFX, BCL2L11, GAS1, ADNP, NUDT16, IMPACT, VCAM1, RMND1, ZNF225, QARS, KCTD6, ABHD17B, AGGF1, ZNF766, KAT14, IGFL1P1, PLEKHF2, ZNF484, MT-ND4L, HOXB6, FZD1, MBIP, PPP1R3E,
COX18, DHRS13, PDIK1L, ZNF331, ZBTB12, ZNF19, SDR42E1, ANKHD1-EIF4EBP3, FBXO34, ZNF724, RASSF9, SAC3D1, ZNF616, SESN1, FZD5, GPR87, SKIDA1, TSC22D3, ARID5B, ITFG2, MYOF, CDT1, ZNF223, BORCS6, ZNF436,
ZNF214, VCPIP1, B4GAT1, ZNF623, CATSPERH, MRPS18B, SPTAN1, STAG3, SOX2, NOA1, ZXDA, TICRR, CTD-2192J16.20, ZNF689, ZNF500, BCL6, ZSCAN2, CASTOR2, RIN2, HOXA13, BTN2A3P, ZNF619, RP11-1023L17.2, HS3ST3B1, GLG1,
ZNF18, ZNF383, OTUD1, ZFP62, RNF20, HOMEZ, ZNF443, FRMD4B, ZNF792, ZNF552, ATRN, ZNF250, ZNF217, ARRDC4, ZNF44, COX15, GATA3, DEPP1, POLL, JRK, SAP30L, ZNF182, AC092835.2, TIGD2, FAM217B
